Organism: Homo sapiens
Source: CM4AI KOLF21J CRISPRi Gene Perturbation Atlas, Harmonizome

Up-regulated genes (219):
TEX15, CA9, TOP2B, SEMA4B, DLX2, GPR85, APBB1IP, MKRN3, SLC22A10, IL1B, AGR2, C3AR1, GLT6D1, ZNF816, DSPP, CCNO, DRC5, MYOF, PTX3, ASB4, CRTAM, OR2A1, PDCD1LG2, TMEM44, DDX43,
OR8D4, EMC8, HPX, HMGCL, PCDHGB2, IL23R, NLRP14, TATDN2, MSMP, ANKRD1, SGMS1, LSM11, RIMBP3C, SMIM31, PXDNL, BTNL2, GPX6, CARS1, SMIM10L1, TBL1XR1, TREM1, EPN3, CXCL17, ITK, AKR7L,
FUT6, FNDC7, PLG, SH3TC1, DNASE1L2, CTSS, ASIC3, HORMAD1, PLA2G4D, ALG9, SGTB, SAMD4B, CXCR6, MINAR2, PGA5, MLC1, TNFSF8, EVI2A, CEMP1, ZAR1, SP7, HMGCS2, EPCIP, SIGLEC5, ENTHD1,
FZD1, PCDHGB1, OST4, TCERG1L, IFNE, LY6K, CLEC18A, SHCBP1L, UPP1, FSCN2, ARR3, SLC6A2, POTEJ, CCL5, GPR35, ANXA8, TCAF2, MAJIN, ZNF257, GNLY, GPR142, PITX3, PEX5L, HAND2, VWA5B2,
TMEM72, LOC124906892, IZUMO1R, LOC124900192, SPMAP1, B4GALNT1, KPNA1, FRK, CALD1, DPP3, DENND1A, IZUMO3, SLC2A9, CFAP97D2, APOBEC1, TMPRSS4, ABCA13, MAGEA10, OTUD6A, HOPX, NR2F6, DEK, CATSPERZ, SLC22A16, PCDH8,
GMCL1, GPATCH2L, ICAM2, SP1, DIO3, MTFP1, MYOCOS, SAV1, OR10V1, CNTRL, EMCN, SULT2A1, DUSP29, TRPV5, ACVRL1, KANK2, IL17RD, WDR87, KCNN4, SPHKAP, INIP, GPR158, CDRT15L2, PTPN11, COL5A2,
RNF150, F2RL3, ZNF99, GBP4, MEP1B, BIRC3, GXYLT1, SCRT2, LHFPL7, SBSN, WNT2, DYNLT1, REELD1, CD19, PCDHA2, SERTM1, PIGZ, SPACA5, OR6J1, NAT9, ARHGAP11A, FRAT2, ASTN1, CATSPER3, SCGB1A1,
OR56A3, CHRFAM7A, ADGB, MR1, LY96, FAM90A26, AMH, RAB39B, FAM241A, SRGN, AGTR1, ASF1A, ZNF419, CFAP61, NRROS, CELF3, FOXP3, ITGA11, LGALS2, CD226, CPSF2, FABP4, FLI1, MAML1, BSND,
RGPD4, NPR3, NRGN, SKIC2, C12orf71, ABCA9, C17orf75, NPIPA6, HHATL, SNTN, GOLGA8T, C2CD4B, APOC2, SLFN12L, ZPLD1, KIAA0513, MS4A13, RABEP2, COMP

Silenced gene: GTPBP1
